Gene list: CPC009 A375 6H-carbidopa-10.0
Species: Homo sapiens
Database: Enrichr library LINCS L1000 Chem Pert
Set type: genes differentially expressed after treatment with a drug or compound
Resource: https://clue.io/

Up-regulated or higher (58):
IER3, PRAF2, ZNF83, INPP5B, TAPBPL, JUN, LTBP4, ULK2, LIMK1, ARMH3, PAH, WSB1, FOXC2, IGF1R, PPIA, PPIC, PSG3, HNRNPA3, TCF3, PPFIBP2, NSUN6, ITGA2B, FBLN2, ITGBL1, IGKC,
WASHC3, NPTN, LOX, ITPR1, IL16, PTMA, PDLIM4, STK38, ESR1, ARID4B, PSORS1C2, ZNF821, L1CAM, ADA, ADCYAP1, DPF2, FASTKD5, PIGF, ADRA1A, HUNK, TGM4, DIMT1, HTR3A, KDM4A, TBC1D1,
ASB4, ARG1, NR2E3, CAST, TGM2, NPHS1, CLCNKB, IFT81

Down-regulated or lower (51):
ABCF3 ACSBG1 ADCY2 ADSS2 ARHGAP25 ASAP3 ASIC2 ASPH ATPAF2 ATXN7L1 B3GALT2 BDH2 BMP1 BNC1 BRIX1 CACNB1 CALM1 CAPRIN2 CCDC33 CCL19 CCL5 CDKN2D CHRNG CLDN14 COMT
CPNE6 CSNK2A1 CSPG4 CYP1A1 DEPDC5 DHRS2 DIAPH1 DKFZP547G183 DR1 EHMT1 F11R FAM163A GDI2 GNL3LP1 GPX2 KDELR2 LPGAT1 NRIP1 NTRK2 PPIG RFNG SGCB SLC35F6 TBP TNFRSF4
WDR26
